Set: CPC019 A549 24H-BRD-K84450674-10.0
Species: Homo sapiens
Database: Enrichr library LINCS L1000 Chem Pert
Set type: genes differentially expressed after treatment with a drug or compound
Resource: https://clue.io/

Up-regulated or higher (73):
ADAR, ADCY2, ADSL, AFF1, AGPAT1, ANKRA2, AP1S1, APOE, ARSD, ASMT, ATP6V0E1, ATP6V1D, BBIP1, BET1, BTF3P11, C10orf95, CASKIN2, CBFA2T2, CCP110, CD7, CDC14B, CDC20, CDH3, CEP68, CHCHD7,
CHRDL1, CLCNKB, CLDN18, CLU, CMAS, CNOT6, CRIPT, CUL4B, CYP1A2, DDX31, DHRS2, DICER1, DNAH3, DSG2, DSN1, EAF2, ELK4, EMC8, ENSA, EPN2, FERMT2, FGA, GNB5, HADHB, HDC,
HDGFL3, HMOX1, INF2, ING1, KCNK15, KCNN4, KCTD14, KLHL26, MGRN1, MIA2, MTCL1, NPAS2, NR3C1, PDIA5, PID1, PIN1P1, PTPRC, RTN3, SLC27A3, SRCAP, TRIM13, ULK2, XPNPEP2

Down-regulated or lower (15):
- ACSBG1 (acyl-CoA synthetase bubblegum family member 1)
- ADCY2 (adenylate cyclase 2)
- CORO1A (coronin 1A)
- FAM13A (family with sequence similarity 13 member A)
- FAT1 (FAT atypical cadherin 1)
- GYG2 (glycogenin 2)
- HTR5A (5-hydroxytryptamine receptor 5A)
- RSU1 (Ras suppressor protein 1)
- TP53BP1 (tumor protein p53 binding protein 1)
- USP6NL (USP6 N-terminal like)
- ZNF586 (zinc finger protein 586)
- ZNF783 (zinc finger protein 783)
- ZNF83 (zinc finger protein 83)
- ZNHIT2 (zinc finger HIT-type containing 2)
- ZNHIT6 (zinc finger HIT-type containing 6)
